# CRCGN016_MCF10A.TP53.M_24H:H19

Organism: Homo sapiens
Source: Harmonizome dataset Carcinogenome Chemical Perturbation Carcinogenicity Signatures
Set type: small molecule perturbation
Association: gene-small molecule perturbation associations by differential expression of gene following small molecule perturbation
Measurement: gene expression by L1000 assay

estriol 101.96 um perturbation at 24 h in MCF10A.TP53.M (Carcinogenome)

Increased expression (298):
COMP, CIAO3, KDM5D, MAMLD1, DDX3Y, EIF1AY, FKBP14, HBA1, PEX12, KIF5C, VIPAS39, EDEM1, RCBTB1, AMDHD2, CNPY3, ABHD14A, ZNF428, SUV39H1, DGKG, SMARCE1, NUDT18, ACADS, SPAG4, CETN3, HBB,
EIF2B5, ZNF443, MNAT1, MCOLN1, MYO19, NR3C1, CADM1, WIF1, SCAF8, ADPRM, YJU2B, ZNF14, OPA3, UTY, NLGN4Y, TRH, EXTL1, S1PR4, ZNF205, DEF6, ADO, SART1, SIPA1L1, CYP2W1, LGALS14,
ADGRG2, DCUN1D2, APOBEC3F, NRN1, AGL, CCP110, MYLK, BBS7, ELP4, LMF1, NBAS, ABCC5, ABCC2, GRB10, RAB4B, SNRPN, CTNNAL1, MTM1, TCTN1, AMHR2, CCL1, UBA7, POMT2, DOK1, PLCB3,
RIOX1, NPIPB6, CCDC9, RELB, NGLY1, RAPGEF1, ABCA3, ABHD6, GMIP, HAVCR1, GLDC, DHRS2, USP9Y, IRAK4, WFS1, ANXA13, CHEK1, GRAMD1B, HKDC1, UGT2B15, B3GAT3, CDK5RAP2, HOXD11, ADGRE5, OSGIN2,
SKA1, MRC2, ITPKC, DCP1A, IKZF1, HSD17B11, FAF1, CLCN2, SUSD6, CCDC170, POU4F1, CASP2, EDDM3B, BICRA, ELSPBP1, FAM169A, APOA4, SLC37A4, SNW1, WDR62, VGLL4, ZNF197, ASTE1, RPL39L, KCND1,
SYTL3, RIOK2, OGFOD2, CHMP6, PRX, VPS11, GPATCH1, TCP11L1, PLCD1, OSGEP, CACNA1D, DUX4, ZNF592, GPALPP1, AGR2, STIMATE, GSTM5, UGT2B17, MRPL39, USP7, IL3RA, CALCOCO2, WDR4, VRTN, ST3GAL5,
RFX5, SNAPC1, ZNF410, AGO4, ZNF266, SRR, KCTD7, CD226, SAMD14, POPDC3, NEUROG1, PCBP4, SLC36A1, PEX11A, GPC3, GUCY2C, SRBD1, TCP1, CEND1, MPHOSPH9, DDX24, PFKFB4, GJC2, FAM168A, ATAD5,
CLCN7, FGFR4, EN2, RAD51D, MAPKAPK5, TRPM3, ODF2, TBX2, ZNF556, DRC9, ADPRH, CERS1, XAB2, CIDEB, GJA3, TUBGCP5, EVC, GEMIN2, TM4SF20, FERRY3, KLHDC8A, WDR25, TFB1M, GFI1, ZNF586,
EP400, PLEKHG5, FBXW7, NXPE3, HOXA1, HLA-DRB3, CCT8, JMJD7, CYP4F2, APBA1, SFMBT1, SPINT4, MAST2, NR0B1, MATN4, SMAD2, ADGRB1, TOM1, PTPN20, IRF5, RBKS, LRIG3, MTHFD2, RNFT2, LBP,
TBC1D5, GAS7, ZCCHC8, HOXA5, CEACAM4, CHPF2, RFC5, NEIL3, MNMIP1, HCFC1, GOSR1, RASA4, LSM14B, SCMH1, IL2RA, PTGIR, KANK2, UGT2B28, MAGEA2B, TRPV4, NYNRIN, CD40LG, TPSD1, ERCC5, CCDC88C,
GFRA3, MEF2D, MIIP, NELFA, PDCD1, TSPAN6, STK32B, RNF31, ZBTB14, CWC25, DUS2, HLCS, TUT1, GALNT12, FBXO22, ZDHHC14, PPCDC, LNPEP, PLEKHA4, KCNG2, GOLGA3, ZNF536, ALK, VPS35, FANCA,
EMC9, TRIM9, B4GAT1, SYNJ2, PWP2, USH1C, BRINP3, MKLN1, ARID4A, CYP4F12, CAPN3, APBB1IP, NPY4R2, AARSD1, REM1, NADSYN1, CDHR5, SDK2, EPS8L3, BAALC, DGKD, TPK1, MYO1A

Decreased expression (167):
FIS1, CNDP2, DYNLT3, CD81, TUBA4A, ZDHHC4, SGK1, RAB38, COG7, PLK2, NDUFB2, SLC7A5, UQCR11, ADI1, COTL1, GNG10, IARS2, ZDHHC6, CCNB2, NOP10, UQCR10, DNAJB6, GHITM, UBA1, RPA3,
HNRNPH2, KLK5, ARPC1A, GUK1, ELOVL6, KIF20A, TOR4A, DNAJA3, TM9SF3, PRSS8, MAPK13, COX7B, TARBP1, SMC1A, ITGAE, TOM1L1, IGFBP7, DNM1L, PMM2, ARAP3, CYCS, MT1X, TRAPPC3, TKT, NMRK1,
ATP5PD, ACOT9, LOC124905557, PTK2, DMTN, NPDC1, GDF15, CAB39, ATP6V1B1, ESRP2, UNC50, NDUFS2, PUDP, ARPP21, LDHD, WDR26, NUP85, MMADHC, NDUFA9, KRT14, OAT, MSMO1, CDC25B, TXNDC9, RABEPK,
ALDH7A1, HINT1, UQCRQ, CALML5, BSPRY, YME1L1, DHRS7, METTL9, COX6C, ARPC1B, PLEKHA1, TSPAN4, NCKAP1, MCTS1, TMEM265, MT2A, TRIP6, AMZ2, SNRPE, CPM, GOLT1B, LDHA, PTEN, CYB5R3, COQ9,
H2AZ1, KIF14, TIMM10, DYNC1I2, PON2, ITFG1, SDCBP, ISCU, SLC25A5, ADIPOR1, SUCLG2, SNRPG, USP9X, ANXA2, B3GNT3, LSM8, SEC24B, CIAPIN1, PPP2CA, LITAF, CD44, RPS6KB1, VANGL1, MRPL33, COXFA4,
S100A14, LOC127933115, RNF130, HSPA8, NELFCD, KLK6, FASTKD5, ENC1, CTNND1, UROS, POMP, LYPLA1, VAMP8, FAT1, LAMTOR2, HOXB5, PDCD10, STK16, SLC25A24, VDAC1, FCGR2B, POLE3, PRKAR1A, ALOX5AP, MMD,
TNIP1, HPCA, TMA7, SLC6A14, CHIC2, RNF103-CHMP3, PTPN1, GUCY1A1, GUCY1B1, POP7, NDUFS1, TNFSF15, ADGRL4, SEC61G, SPTLC1, RPL38, TIMP1
